Set: Top 20 Fetal Quiescent Newly Born Neuron-Enriched Genes PMID26060301
Species: Homo sapiens
Database: Enrichr library HDSigDB Human 2021
Study: PMID:26060301
Set type: gene signatures collected for Huntington's disease research
Resource: https://www.hdinhd.org/

Genes (21):
- BIRC5 (baculoviral IAP repeat containing 5)
- UHRF1 (ubiquitin like with PHD and ring finger domains 1)
- PBK (PDZ binding kinase)
- TNC (tenascin C)
- BRIP1 (BRCA1 interacting DNA helicase 1)
- CENPF (centromere protein F)
- TFAP2C (transcription factor AP-2 gamma)
- TOP2A (DNA topoisomerase II alpha)
- KIF23 (kinesin family member 23)
- CDK1 (cyclin dependent kinase 1)
- NUSAP1 (nucleolar and spindle associated protein 1)
- CLSPN (claspin)
- AURKB (aurora kinase B)
- PCLAF (PCNA clamp associated factor)
- EOMES (eomesodermin)
- KNL1 (kinetochore scaffold 1)
- CENPU (centromere protein U)
- UBE2C (ubiquitin conjugating enzyme E2 C)
- MKI67 (marker of proliferation Ki-67)
- H1-5 (H1.5 linker histone, cluster member)
- RRM2 (ribonucleotide reductase regulatory subunit M2)
